Organism: Homo sapiens
Source: Harmonizome dataset Carcinogenome Chemical Perturbation Carcinogenicity Signatures
Set type: small molecule perturbation
Association: gene-small molecule perturbation associations by differential expression of gene following small molecule perturbation
Measurement: gene expression by L1000 assay

Increased expression (30):
ABHD6, C2CD2, PEX11A, P4HTM, PPARG, MYLK, TIAM1, CORO1A, LOC122526780, RRS1, NOTCH1, WDR7, NUDT9, RXYLT1, FZD7, CASP2, SLC27A3, EPHB2, HLA-DRA, DPH2, AKTIP, OSTF1, CCL2, PFKL, CNPY3,
DYRK3, NOSIP, TSPAN6, SALL1, PSMB8

Decreased expression (18):
KDM3A, HSD17B11, VAT1, PCNA, CCNB2, DNAJA3, ST6GALNAC2, LOC124907782, TM9SF2, GNAS, RRP12, NRIP1, RNF167, CCNB1, PAM16, BPI, ABCF3, SNX11

Set: CRCGN009_HEPG2_24H:C05
tetrakis(hydroxymethyl)phos-phonium chloride 2.51 um perturbation at 24 h in HEPG2 (Carcinogenome)
